PHA-00745360-3827
Homo sapiens, Harmonizome dataset CMAP Signatures of Differentially Expressed Genes for Small Molecules

Set type: small molecule perturbation
Association: gene-small molecule associations by differential expression of gene following small molecule perturbation
Measurement: gene expression by microarray

Increased expression (99):
- CNTN1 (contactin 1)
- NAV3 (neuron navigator 3)
- GPR15 (G protein-coupled receptor 15)
- PPBP (pro-platelet basic protein)
- WT1-AS (WT1 antisense RNA)
- H2BC15 (H2B clustered histone 15)
- RPS14 (ribosomal protein S14)
- CNGB3 (cyclic nucleotide gated channel subunit beta 3)
- NPRL2 (NPR2 like, GATOR1 complex subunit)
- C8orf44 (chromosome 8 putative open reading frame 44)
- GSTA3 (glutathione S-transferase alpha 3)
- PBX2 (PBX homeobox 2)
- RAB31 (RAB31, member RAS oncogene family)
- SBNO1 (strawberry notch homolog 1)
- AKR1C1 (aldo-keto reductase family 1 member C1)
- RMND5A (required for meiotic nuclear division 5 homolog A)
- CRISP2 (cysteine rich secretory protein 2)
- MELTF (melanotransferrin)
- TK2 (thymidine kinase 2)
- PAX2 (paired box 2)
- TBC1D22B (TBC1 domain family member 22B)
- PML (PML nuclear body scaffold)
- PKD2L2 (polycystin 2 like 2, transient receptor potential cation channel)
- RAB30 (RAB30, member RAS oncogene family)
- CALD1 (caldesmon 1)
- SLC1A1 (solute carrier family 1 member 1)
- TNKS (tankyrase)
- CLDN16 (claudin 16)
- ATF5 (activating transcription factor 5)
- GVINP1 (GTPase, very large interferon inducible pseudogene 1)
- TGFBR1 (transforming growth factor beta receptor 1)
- HEY2 (hes related family bHLH transcription factor with YRPW motif 2)
- RYR1 (ryanodine receptor 1)
- SLC1A4 (solute carrier family 1 member 4)
- CYP2E1 (cytochrome P450 family 2 subfamily E member 1)
- C11orf16 (chromosome 11 open reading frame 16)
- AKT2 (AKT serine/threonine kinase 2)
- POU2F2 (POU class 2 homeobox 2)
- PTAFR (platelet activating factor receptor)
- BLTP1 (bridge-like lipid transfer protein family member 1)
- TBC1D2 (TBC1 domain family member 2)
- LRRC23 (leucine rich repeat containing 23)
- HLA-DRB1 (major histocompatibility complex, class II, DR beta 1)
- MMP25 (matrix metallopeptidase 25)
- DEPP1 (DEPP autophagy regulator 1)
- RUNX1T1 (RUNX1 partner transcriptional co-repressor 1)
- ACOX3 (acyl-CoA oxidase 3, pristanoyl)
- AXIN1 (axin 1)
- UNC13A (unc-13 homolog A)
- KITLG (KIT ligand)
- ACP3 (acid phosphatase 3)
- BCL2 (BCL2 apoptosis regulator)
- GJD2 (gap junction protein delta 2)
- PDE2A (phosphodiesterase 2A)
- SLC17A2 (solute carrier family 17 member 2)
- CHI3L2 (chitinase 3 like 2)
- DUSP1 (dual specificity phosphatase 1)
- THPO (thrombopoietin)
- PDHA2 (pyruvate dehydrogenase E1 subunit alpha 2)
- TGM4 (transglutaminase 4)
- PRKCI (protein kinase C iota)
- TSKS (testis specific serine kinase substrate)
- SRSF5 (serine and arginine rich splicing factor 5)
- ANK2 (ankyrin 2)
- ACE2 (angiotensin converting enzyme 2)
- FAM76A (family with sequence similarity 76 member A)
- CRHR2 (corticotropin releasing hormone receptor 2)
- AFDN (afadin, adherens junction formation factor)
- CFAP70 (cilia and flagella associated protein 70)
- YIF1B (Yip1 interacting factor homolog B, membrane trafficking protein)
- SLC5A3 (solute carrier family 5 member 3)
- MED25 (mediator complex subunit 25)
- CWH43 (cell wall biogenesis 43 C-terminal homolog)
- FOSL2 (FOS like 2, AP-1 transcription factor subunit)
- BEST1 (bestrophin 1)
- DNAAF1 (dynein axonemal assembly factor 1)
- MBD2 (methyl-CpG binding domain protein 2)
- EPS8L1 (EPS8 signaling adaptor L1)
- MC2R (melanocortin 2 receptor)
- TAL1 (TAL bHLH transcription factor 1, erythroid differentiation factor)
- VWA5A (von Willebrand factor A domain containing 5A)
- FXYD2 (FXYD domain containing ion transport regulator 2)
- B9D2 (B9 domain containing 2)
- APAF1 (apoptotic peptidase activating factor 1)
- CACNA1D (calcium voltage-gated channel subunit alpha1 D)
- CEACAM1 (CEA cell adhesion molecule 1)
- FGF16 (fibroblast growth factor 16)
- HAAO (3-hydroxyanthranilate 3,4-dioxygenase)
- TRIM10 (tripartite motif containing 10)
- FLJ11292
- SERPINA7 (serpin family A member 7)
- LLGL1 (LLGL scribble cell polarity complex component 1)
- BRS3 (bombesin receptor subtype 3)
- NCF4 (neutrophil cytosolic factor 4)
- DMP1 (dentin matrix acidic phosphoprotein 1)
- PRB4 (proline rich protein BstNI subfamily 4)
- GAST (gastrin)
- CASP10 (caspase 10)
- PTGDR2 (prostaglandin D2 receptor 2)

Decreased expression (97):
- FLCN (folliculin)
- MRPL52 (mitochondrial ribosomal protein L52)
- DOC2A (double C2 domain alpha)
- GLB1L (galactosidase beta 1 like)
- LHPP (phospholysine phosphohistidine inorganic pyrophosphate phosphatase)
- SLC9A5 (solute carrier family 9 member A5)
- DNAAF11 (dynein axonemal assembly factor 11)
- GPR157 (G protein-coupled receptor 157)
- ALPK1 (alpha kinase 1)
- IL2 (interleukin 2)
- GPRIN2 (G protein regulated inducer of neurite outgrowth 2)
- ANP32A-IT1 (ANP32A intronic transcript 1)
- FGL1 (fibrinogen like 1)
- ANGPT4 (angiopoietin 4)
- ARHGEF10L (Rho guanine nucleotide exchange factor 10 like)
- MAGEB2 (MAGE family member B2)
- STXBP5L (syntaxin binding protein 5L)
- XDH (xanthine dehydrogenase)
- LOC390998
- KIFC3 (kinesin family member C3)
- LINC00260 (long independently transcribed non-coding RNA 260)
- LRP2 (LDL receptor related protein 2)
- PRAF2 (PRA1 domain family member 2)
- ADAMTS5 (ADAM metallopeptidase with thrombospondin type 1 motif 5)
- OGDHL (oxoglutarate dehydrogenase L)
- A1CF (APOBEC1 complementation factor)
- B3GALT4 (beta-1,3-galactosyltransferase 4)
- LMTK1 (lemur tail kinase 1)
- LSM14B (LSM family member 14B)
- SCNN1B (sodium channel epithelial 1 subunit beta)
- LRRC37A3 (leucine rich repeat containing 37 member A3)
- RHPN1-AS1 (RHPN1 antisense RNA 1)
- SLC6A11 (solute carrier family 6 member 11)
- H2AC15 (H2A clustered histone 15)
- USB1 (U6 snRNA biogenesis phosphodiesterase 1)
- GABRB2 (gamma-aminobutyric acid type A receptor subunit beta2)
- ZNF446 (zinc finger protein 446)
- CHST8 (carbohydrate sulfotransferase 8)
- EFNA3 (ephrin A3)
- TOR4A (torsin family 4 member A)
- OR12D2 (olfactory receptor family 12 subfamily D member 2)
- MVD (mevalonate diphosphate decarboxylase)
- DPF3 (double PHD fingers 3)
- PLEKHB1 (pleckstrin homology domain containing B1)
- WNT5B (Wnt family member 5B)
- ALOX12P2 (arachidonate 12-lipoxygenase pseudogene 2)
- GREB1L (GREB1 like retinoic acid receptor coactivator)
- PMCHL1 (pro-melanin concentrating hormone like 1 (pseudogene))
- NTSR1 (neurotensin receptor 1)
- DLK2 (delta like non-canonical Notch ligand 2)
- ZNF41 (zinc finger protein 41)
- DMRT1 (doublesex and mab-3 related transcription factor 1)
- PAK1 (p21 (RAC1) activated kinase 1)
- AKAP5 (A-kinase anchoring protein 5)
- TMEM74B (transmembrane protein 74B)
- ZNF334 (zinc finger protein 334)
- RAB40AL (RAB40A like)
- KLHL25 (kelch like family member 25)
- PTGS2 (prostaglandin-endoperoxide synthase 2)
- SAYSD1 (SAYSVFN motif domain containing 1)
- NHEJ1 (non-homologous end joining factor 1)
- GPR21 (G protein-coupled receptor 21)
- ACBD4 (acyl-CoA binding domain containing 4)
- MYLIP (myosin regulatory light chain interacting protein)
- PENK (proenkephalin)
- GPNMB (glycoprotein nmb)
- RTL10 (retrotransposon Gag like 10)
- CYP2W1 (cytochrome P450 family 2 subfamily W member 1)
- INO80D (INO80 complex subunit D)
- SLC2A8 (solute carrier family 2 member 8)
- CRELD1 (CRELD disulfide isomerase 1)
- PITX2 (paired like homeodomain 2)
- UNC119 (unc-119 lipid binding chaperone)
- GSTT2 (glutathione S-transferase theta 2 (gene/pseudogene))
- SLC5A5 (solute carrier family 5 member 5)
- HOXD11 (homeobox D11)
- RIBC2 (RIB43A domain with coiled-coils 2)
- FBXO2 (F-box protein 2)
- LAMC3 (laminin subunit gamma 3)
- TNFSF4 (TNF superfamily member 4)
- PPP1R14D (protein phosphatase 1 regulatory inhibitor subunit 14D)
- RAPGEFL1 (Rap guanine nucleotide exchange factor like 1)
- PDPR (pyruvate dehydrogenase phosphatase regulatory subunit)
- VLDLR (very low density lipoprotein receptor)
- ARNT2 (aryl hydrocarbon receptor nuclear translocator 2)
- ZCWPW1 (zinc finger CW-type and PWWP domain containing 1)
- DKFZP434C153
- TRPV6 (transient receptor potential cation channel subfamily V member 6)
- TRMT44 (tRNA methyltransferase 44 homolog)
- MNX1 (motor neuron and pancreas homeobox 1)
- LYRM9 (LYR motif containing 9)
- APOBEC2 (apolipoprotein B mRNA editing enzyme catalytic subunit 2)
- COPZ2 (coat protein complex I subunit zeta 2)
- OCA2 (OCA2 melanosomal transmembrane protein)
- NSUN6 (NOP2/Sun RNA methyltransferase 6)
- MMP13 (matrix metallopeptidase 13)
- HDAC7 (histone deacetylase 7)
